ABL1 DRUGINHIBITION HUMAN GSE24493 SAMPLE 1904
Homo sapiens, KEA3, kinase perturbations GEO library

Content: genes that change after a single kinase is perturbed (GEO study)

Genes (356):
CBX4 MCM2 LBR MCM7 MRPL15 CCND3 RAB5IF KPNB1 SSB PA2G4 PDIA6 GNG5 BNIP3 DTL CYC1 TCP1 CFL1 MCM3 TIMM17A PSMA4 STRA13 DNMT1 CD69 DNAJA1 RAN
PPA1 HNRNPD UNG TPST2 TUBB GJA1 PBK TOMM6 HHEX TYMS SLC2A3 FXYD5 CMSS1 LSM7 CCT2 DIAPH1 BZW2 PCNA THAP12 TNFAIP8 FBL LDHB GGCT EIF4EBP1 COX5A
S100A6 MYL12A YBX3 ENO1 PCMT1 PTMA SLBP ATP5PF YWHAB CMC2 HSPE1 RAP1B CD24 IPO7 NOL7 NME1 NDUFA13 AK2 CYCS YRDC SNRPD2 ALYREF HSPD1 HSPA5 GTPBP4
PRELID1 CACYBP GLO1 PRG2 RUVBL2 EMP3 DKC1 YWHAG ID1 ABCE1 UBE2T PGAM1 TIMM10 CHCHD2 SNRPB ETF1 PTBP1 EBNA1BP2 TUBA1B SSRP1 HSP90AB1 RAC2 SNRPD1 NAE1 HSPA9
PARK7 CSE1L MTHFD1 CDK4 BCAT1 AGPAT5 HSP90AA1 SLC20A1 EIF4H PNPT1 FAM216A PSMG1 RPL36 CLIC1 NDUFAF4 WDR12 S100A4 TXNIP FAM162A IFRD2 PGK1 VRK1 NOP10 CKS1B DCK
NHP2 UTP4 CCNE2 BANF1 VDAC1 JTB SRP9 IARS1 PPIB HMGN1 TLNRD1 STOM STIP1 RPF2 DDIT4 DYNLL1 ZMPSTE24 SLC1A5 HSP90B1 ATIC MCM4 SNRPG MIF GMPR HIGD1A
PSMD14 JUND UQCRFS1 TPI1 ALDOA ERH YBX1 MARCKSL1 TOMM40 IGFBP4 PRDX4 ABCF1 ZNF706 RRP1B RPS26 HSPH1 TIMP1 ACTB GMNN TMA7 SRM IL1B SNRPF PPIF SLC25A32
ZNG1A UBE2S PSMB1 MRPL18 SEH1L BZW1 CTR9 LYPLA1 SSR1 UCHL3 CCT7 CXCL8 ENOPH1 TMEM158 PRMT1 RANBP1 FCER1A PFDN2 ACTG1 CDC123 PUS7 NOLC1 EIF2S1 MEST TAGLN2
GINS1 POLR2L NUCLEOLIN SNHG16 MYC DYNLT1 UBE2M SNRPD3 ARPC1B DDX21 XPOT YARS1 MAK16 MRPL3 PSMD8 TRA2B TXN ATP5MK CCT3 IMPA1 ODC1 DDX39A FEN1 DUT CPA3
SPNS1 GTF3C6 TRIM28 MRPL1 MRPL36 PIM1 SYNGR2 SERBP1 LOC100505937 IER3 C1QBP VEGFA MCM6 ITGA2B SETP4 SYNCRIP MIR1244-3 UBA2 CFAP20 MTDH DPM1 TRMT112 BYSL RRM2 DCTPP1
NAA50 SPCS2P4 SRSF7 HK1 PSMD12 USP1 MAD2L1 GTF3A CAP1 SLC2A14 EGR1 FABP5 CCT5 NET1 LYL1 ACTR3 PRDX1 TMEM147 MANF EIF5A LAPTM5 UBE2N SRSF2 PPIA EIF3CL
CTSH UQCRH MAPK6 PKM MRPL13 CCT6A EEF1E1 GPI H2AZ1 DEK KARS1 IER2 PFN1 LAPTM4B PSAT1 GNL3 NDUFS6 ATAD2 AHSA1 RAB8A RPL7L1 SRSF1 POMP DHX15 NOP56
HSPA8 UHRF1 LDHA SLC39A4 YWHAZ EIF3K PTGES3 MRPL14 TMSB4X ID2 KAZN GARS1 NIP7 NARS1 CLEC11A SLC43A3 CCT8 RRS1 CCDC86 SRSF9 CENPW NME1-NME2 TALDO1 ARF4 EIF4A1
FAU SET ELOC GCSHP5 VASP TIMP3 CDK2AP1 RPL22L1 HSPA1A MRTO4 EIF4A3 MTHFD2 NOP58 TUBA1C PAICS ATP6V0B BOLA3 TOMM5 PNP RUVBL1 NOL11 PTP4A2 GRPEL1 NDUFAB1 SLIRP
GPX1 SNRPE HNRNPAB HNRNPR SAMSN1 HYOU1
